BML-277
Homo sapiens, Harmonizome dataset DeepCoverMOA Drug Mechanisms of Action

Link: https://pubchem.ncbi.nlm.nih.gov/compound/9969021
Set type: drug perturbation
Association: gene-small molecule associations by differential expression of gene following small molecule perturbation
Measurement: protein expression by mass spectrometry

High expression (100):
GLUL, SAXO6, RITA1, PLA2G12A, BPTF, ZRANB1, TRMT11, CRELD1, LUC7L3, SESN2, BBS10, HOXB9, GOLGA4, NES, ANKLE1, CRYBG2, EWSR1, LETMD1, RAD52, IGFBP6, CEP128, SCNN1A, TMX3, ZNF428, CCDC85B,
CENPH, TUT1, SPIN2B, FAM219B, TRIB1, MOB3A, TSPAN31, VWDE, MEGF9, CHPF2, NUDT7, KMT2C, TMEM39B, AASDH, C15orf61, IFRD1, APLP1, CLK3, NRBP2, SPEG, KIAA1586, BAIAP2, ARL16, TSPAN5, NAT9,
RPS6KB2, CLK1, RPL36A, NPNT, NKTR, FICD, RANBP6, KIAA1191, FJX1, DUOX1, ACTBL2, DENND5A, SLC30A3, RELCH, FRS2, POLH, CPA4, PRKAA2, SLC35A1, RPAIN, VCAN, CCT6B, SH3YL1, MPZL2, SLC38A2,
WNT10B, ACYP1, NAA40, NEMP1, TRIM14, SPPL2A, FUNDC1, STARD4, CLK2, WHR1, RAB25, NFATC2IP, RAC1, GLS, AUNIP, TRAK2, TMEM223, DROSHA, TMEM222, ACTR1B, CCDC66, MSH5, LRRC40, FBXW9, GMCL2

Low expression (99):
PIP, UBXN2B, KLHL23, ANKRD20A4P, LUC7L, ZBED6, BLTP1, GREB1, DNAJA4, NBN, BAIAP3, HSD17B7, ABHD4, TBC1D32, PRR3, RNF19A, JAK1, MAX, ZNF865, HMBOX1, R3HDM2, ERICH1, RPRD1A, KLHL42, LRRK1,
FBXL17, SULT1C2, SLC16A6, SENP7, DEPTOR, UHRF2, PRRX2, FAM193B, FHIP2B, SHFL, PLEKHA7, TMEM175, BCORL1, ACAD11, VASN, SRR, LARP6, PCCA, MRE11, TCTN1, ZNF444, PCYOX1L, SEMA3A, ANKRD10, SUCO,
BTAF1, DAP, STXBP4, HMGCR, MROH6, ZMYM4, TTC8, BTBD8, CEP72, SDCCAG8, SEMA3C, EHHADH, GNB1L, RIBC2, DYNLT2B, NTAQ1, SREBF2, SGCB, MYCBP2, NECTIN3, TFAP2A, HELLS, ZNF567, MAN1A2, SLX4IP,
GCLC, LTAP1, PPP4R4, BOK, NOS1, CCDC112, TMEM134, SLC39A8, LMBR1, BBS7, TYK2, MTFR2, ABCC5, COL6A6, MAGEB1, WRNIP1, CPNE5, TTC13, KDM5B, PTOV1, RAB37, IARS1, EGR1, CEMIP
